Silenced gene: AKAP12
Species: Homo sapiens
Database: CM4AI KOLF21J CRISPRi Gene Perturbation Atlas, Harmonizome

Up-regulated genes (208):
ABCC12, ACOT12, ACSF2, ADAM29, AKR1B15, AMER3, ANXA10, AP5M1, APOBEC4, AQP6, ASAH2, ASIC3, ATL1, ATOH7, ATP11B, ATP6V0D2, ATP8A2, BBS2, BICRA, BTNL2, C17orf107, C1orf146, C1orf21, C2CD4B, C6,
CABP2, CAMP, CARHSP1, CCDC127, CCDC38, CCNB3, CCR3, CELSR3, CHN2, CHRNB2, CLDN16, CLP1, COX7B2, CPB2, CRYGB, CRYGN, CSDC2, DBNL, DDX43, DEFB124, DMRT3, DNAAF19, DNAJC22, DUOX2, DUOXA1,
DVL3, ENTPD8, EPHX1, ERICH6B, FAM228A, FNDC8, FNDC9, FOXC2, FOXR1, FRMD1, GABRA6, GALNTL5, GAREM2, GBP6, GDPD4, GFI1B, GFRA3, GNGT2, GPR35, GPR78, GRK1, GSTM5, H1-6, H2BC1, H2BW2,
HAMP, HBA2, HDC, HEPN1, HHIPL2, HIGD1C, HNF1B, HPR, HPX, ICAM2, IL5, INO80, INTS3, IRF5, ITGA2B, ITGB7, ITIH2, IZUMO4, KCNA2, KCNF1, KCTD16, KLK8, KSR1, L1TD1, LMOD3,
LPO, LRRC75A, LSP1, LXN, MBLAC1, MMP13, MOCS2, MROH2A, MUCL1, MYO5C, MYPN, NACA2, NAT16, NBPF8, NKX2-4, NKX6-2, NPAS4, NPBWR1, NR5A1, NRG3, NTRK2, OAS2, OPRM1, OR10A3, OR13C5,
OR52E4, P2RY6, PAX3, PCDHA7, PCDHGB2, PDCL2, PEAK3, PENK, PF4V1, PI4K2A, PILRB, PLCZ1, PLEKHF1, PLXNB1, POM121, POU4F1, PPP1R3G, PRR4, PTPRM, RALGPS1, RBM46, RBM4B, RBP4, RFTN2, RP1,
RTN4RL1, SCGB1A1, SCO1, SDS, SELENOS, SFTA2, SGMS1, SIGLEC1, SLC22A9, SLC25A19, SLC25A38, SLC25A41, SLC26A2, SLC26A9, SLC6A2, SMAD5, SPMIP11, SRARP, SST, STK11IP, STPG3, TAF9B, TDRD9, TEX36, TF,
TIGD3, TM4SF19, TMEM204, TMEM212, TMEM215, TMIGD2, TNFRSF19, TONSL, TPRX1, TRADD, TRPM2, TSPAN1, TSPAN16, TTBK2, UBE2E1, UGT2B17, VIT, VMO1, VSIG1, VSIR, WDR59, WDR64, YEATS4, YIPF7, ZFP1,
ZIC4, ZNF335, ZNF366, ZNF383, ZNF429, ZNF572, ZNF598, ZNF609
